Organism: Homo sapiens
Source: Harmonizome dataset LINCS L1000 CMAP Signatures of Differentially Expressed Genes for Small Molecules
Set type: small molecule perturbation
Association: gene-small molecule associations by differential expression of gene following small molecule perturbation
Measurement: gene expression by L1000 assay

Increased expression (80):
- 1060P11.3
- AARS1 (alanyl-tRNA synthetase 1)
- ADAMTS5 (ADAM metallopeptidase with thrombospondin type 1 motif 5)
- AHR (aryl hydrocarbon receptor)
- ANK3 (ankyrin 3)
- ARHGEF2 (Rho/Rac guanine nucleotide exchange factor 2)
- ASNS (asparagine synthetase (glutamine-hydrolyzing))
- ATF4 (activating transcription factor 4)
- BASP1 (brain abundant membrane attached signal protein 1)
- BCAT1 (branched chain amino acid transaminase 1)
- BSDC1 (BSD domain containing 1)
- C2CD2 (C2 calcium dependent domain containing 2)
- CD55 (CD55 molecule (Cromer blood group))
- CDKN1A (cyclin dependent kinase inhibitor 1A)
- CEACAM6 (CEA cell adhesion molecule 6)
- CFD (complement factor D)
- CSGALNACT1 (chondroitin sulfate N-acetylgalactosaminyltransferase 1)
- CST1 (cystatin SN)
- CTTN (cortactin)
- CXCL5 (C-X-C motif chemokine ligand 5)
- CYP4B1 (cytochrome P450 family 4 subfamily B member 1)
- DDX3Y (DEAD-box helicase 3 Y-linked)
- DLC1 (DLC1 Rho GTPase activating protein)
- DMAC2L (distal membrane arm assembly component 2 like)
- EGR1 (early growth response 1)
- EIF1AY (eukaryotic translation initiation factor 1A Y-linked)
- EIF4EBP1 (eukaryotic translation initiation factor 4E binding protein 1)
- EPRS1 (glutamyl-prolyl-tRNA synthetase 1)
- GALC (galactosylceramidase)
- HLA-DQA1 (major histocompatibility complex, class II, DQ alpha 1)
- HSD17B11 (hydroxysteroid 17-beta dehydrogenase 11)
- HSPA9 (heat shock protein family A (Hsp70) member 9)
- INHBA (inhibin subunit beta A)
- ISCU (iron-sulfur cluster assembly enzyme)
- KDM5D (lysine demethylase 5D)
- MAGEA3 (MAGE family member A3)
- MAP1B (microtubule associated protein 1B)
- MOCOS (molybdenum cofactor sulfurase)
- MTHFD2 (methylenetetrahydrofolate dehydrogenase (NADP+ dependent) 2, methenyltetrahydrofolate cyclohydrolase)
- NR4A2 (nuclear receptor subfamily 4 group A member 2)
- PAN2 (poly(A) specific ribonuclease subunit PAN2)
- PCK2 (phosphoenolpyruvate carboxykinase 2, mitochondrial)
- PDE4B (phosphodiesterase 4B)
- PGAP3 (post-GPI attachment to proteins phospholipase 3)
- PHGDH (phosphoglycerate dehydrogenase)
- PIP5K1B (phosphatidylinositol-4-phosphate 5-kinase type 1 beta)
- PLCB1 (phospholipase C beta 1)
- POSTN (periostin)
- PPP1R3C (protein phosphatase 1 regulatory subunit 3C)
- PSAT1 (phosphoserine aminotransferase 1)
- PSIP1 (PC4 and SRSF1 interacting protein 1)
- PSPH (phosphoserine phosphatase)
- PTGES (prostaglandin E synthase)
- PYCR1 (pyrroline-5-carboxylate reductase 1)
- RGS16 (regulator of G protein signaling 16)
- RGS2 (regulator of G protein signaling 2)
- ROBO1 (roundabout guidance receptor 1)
- SARS1 (seryl-tRNA synthetase 1)
- SDC4 (syndecan 4)
- SERTAD2 (SERTA domain containing 2)
- SIK1 (salt inducible kinase 1)
- SLC39A8 (solute carrier family 39 member 8)
- SLC7A1 (solute carrier family 7 member 1)
- SLC7A11 (solute carrier family 7 member 11)
- SNHG32 (small nucleolar RNA host gene 32)
- SPATA20 (spermatogenesis associated 20)
- STC1 (stanniocalcin 1)
- STC2 (stanniocalcin 2)
- TARS1 (threonyl-tRNA synthetase 1)
- TCEA2 (transcription elongation factor A2)
- TFPI (tissue factor pathway inhibitor)
- TM2D1 (TM2 domain containing 1)
- TNFRSF10B (TNF receptor superfamily member 10b)
- TRD (T cell receptor delta locus)
- TRDV3 (T cell receptor delta variable 3)
- TSPAN7 (tetraspanin 7)
- UFM1 (ubiquitin fold modifier 1)
- USP22 (ubiquitin specific peptidase 22)
- XPOT (exportin for tRNA)
- YARS1 (tyrosyl-tRNA synthetase 1)

Decreased expression (112):
- ACAT2 (acetyl-CoA acetyltransferase 2)
- ASF1B (anti-silencing function 1B histone chaperone)
- ASPM (assembly factor for spindle microtubules)
- ASRGL1 (asparaginase and isoaspartyl peptidase 1)
- ATAD2 (ATPase family AAA domain containing 2)
- AURKB (aurora kinase B)
- BARD1 (BRCA1 associated RING domain 1)
- BIRC5 (baculoviral IAP repeat containing 5)
- BPHL (biphenyl hydrolase like)
- BST2 (bone marrow stromal cell antigen 2)
- BUB1 (BUB1 mitotic checkpoint serine/threonine kinase)
- C14orf132 (chromosome 14 open reading frame 132)
- C2CD5 (C2 calcium dependent domain containing 5)
- C3 (complement C3)
- CCNB2 (cyclin B2)
- CD24 (CD24 molecule)
- CDC42 (cell division cycle 42)
- CDC45 (cell division cycle 45)
- CDH1 (cadherin 1)
- CDK1 (cyclin dependent kinase 1)
- CENPA (centromere protein A)
- CENPF (centromere protein F)
- CENPU (centromere protein U)
- CEP55 (centrosomal protein 55)
- CHI3L1 (chitinase 3 like 1)
- CLU (clusterin)
- CPB1 (carboxypeptidase B1)
- CRABP2 (cellular retinoic acid binding protein 2)
- CXCL14 (C-X-C motif chemokine ligand 14)
- CYP1B1 (cytochrome P450 family 1 subfamily B member 1)
- DCK (deoxycytidine kinase)
- DFFA (DNA fragmentation factor subunit alpha)
- DLGAP5 (DLG associated protein 5)
- DSCC1 (DNA replication and sister chromatid cohesion 1)
- DTL (denticleless E3 ubiquitin protein ligase adapter)
- EEF1A2 (eukaryotic translation elongation factor 1 alpha 2)
- EPCAM (epithelial cell adhesion molecule)
- EZH2 (enhancer of zeste 2 polycomb repressive complex 2 subunit)
- FANCI (FA complementation group I)
- FEN1 (flap structure-specific endonuclease 1)
- FOXM1 (forkhead box M1)
- GAL (galanin and GMAP prepropeptide)
- GINS1 (GINS complex subunit 1)
- GINS2 (GINS complex subunit 2)
- GINS4 (GINS complex subunit 4)
- GPNMB (glycoprotein nmb)
- GTSE1 (G2 and S-phase expressed 1)
- HELLS (helicase, lymphoid specific)
- HJURP (Holliday junction recognition protein)
- HMGB3 (high mobility group box 3)
- HMMR (hyaluronan mediated motility receptor)
- HSPA8 (heat shock protein family A (Hsp70) member 8)
- IFI27 (interferon alpha inducible protein 27)
- IGFBP2 (insulin like growth factor binding protein 2)
- IMPA2 (inositol monophosphatase 2)
- KCTD12 (potassium channel tetramerization domain containing 12)
- KIF11 (kinesin family member 11)
- KIF14 (kinesin family member 14)
- KIF15 (kinesin family member 15)
- KIF18B (kinesin family member 18B)
- KIF23 (kinesin family member 23)
- KIF4A (kinesin family member 4A)
- KLK5 (kallikrein related peptidase 5)
- LMNB1 (lamin B1)
- LRIG1 (leucine rich repeats and immunoglobulin like domains 1)
- LTF (lactotransferrin)
- MELK (maternal embryonic leucine zipper kinase)
- MKI67 (marker of proliferation Ki-67)
- MRTFB (myocardin related transcription factor B)
- MYBL2 (MYB proto-oncogene like 2)
- NBL1 (NBL1, DAN family BMP antagonist)
- NCAPG (non-SMC condensin I complex subunit G)
- NCAPH (non-SMC condensin I complex subunit H)
- NDC80 (NDC80 kinetochore complex component)
- NEK2 (NIMA related kinase 2)
- NUSAP1 (nucleolar and spindle associated protein 1)
- PBX3 (PBX homeobox 3)
- PCLAF (PCNA clamp associated factor)
- PLK1 (polo like kinase 1)
- RACGAP1 (Rac GTPase activating protein 1)
- RAD51AP1 (RAD51 associated protein 1)
- RAD51C (RAD51 paralog C)
- RFC5 (replication factor C subunit 5)
- RPS6KA1 (ribosomal protein S6 kinase A1)
- RRM2 (ribonucleotide reductase regulatory subunit M2)
- SCG5 (secretogranin V)
- SCGB1D2 (secretoglobin family 1D member 2)
- SCGB2A2 (secretoglobin family 2A member 2)
- SERPINA3 (serpin family A member 3)
- SHCBP1 (SHC binding and spindle associated 1)
- SLC27A2 (solute carrier family 27 member 2)
- SLC2A6 (solute carrier family 2 member 6)
- SMC4 (structural maintenance of chromosomes 4)
- SOSTDC1 (sclerostin domain containing 1)
- SPAG5 (sperm associated antigen 5)
- SPC25 (SPC25 component of NDC80 kinetochore complex)
- SPINK1 (serine peptidase inhibitor Kazal type 1)
- SPON1 (spondin 1)
- STMN1 (stathmin 1)
- SUV39H1 (SUV39H1 histone lysine methyltransferase)
- TACC3 (transforming acidic coiled-coil containing protein 3)
- TCTN1 (tectonic family member 1)
- TK1 (thymidine kinase 1)
- TMEM97 (transmembrane protein 97)
- TMSB15A (thymosin beta 15A)
- TOP2A (DNA topoisomerase II alpha)
- TPX2 (TPX2 microtubule nucleation factor)
- TRIP13 (thyroid hormone receptor interactor 13)
- TTK (TTK protein kinase)
- TUBB4B (tubulin beta 4B class IVb)
- YKT6 (YKT6 vesicular SNARE protein)
- ZWINT (ZW10 interacting kinetochore protein)

Gene set: BRD-K09951645_dabrafenib_HCC515_24_h_3.33_um
